Organism: Homo sapiens
Source: Harmonizome dataset Tahoe Therapeutics Tahoe 100M Perturbation Atlas
Set type: drug perturbation
Association: gene-drug perturbation associations by differential expression of gene following drug perturbation
Measurement: gene expression by RNA-seq

Increased expression (100):
TXNIP, NDRG1, MBNL2, ZMYND8, PTBP3, LRCH1, P4HA1, UBR2, DNAJC15, BTBD9, GBE1, RNF43, B4GALT5, IFNGR1, PRELID2, SREBF2, RNF149, VEGFA, DDX17, PTEN, HSP90B1, ARHGAP32, GAPDH, FNIP1, TMPRSS4,
MGAT5, ZMYM2, RAPGEF1, SMAD3, PAN3, MCTP2, MBOAT2, EGLN3, SORBS1, AFF1, RAB1A, RALGAPA2, LUC7L3, ATXN1, HIVEP3, GRK3, NRIP1, ERRFI1, DSCAM, SBF2, ATP2C2, USP3, ARRDC3, HELZ, PABPC1,
PHC3, TBC1D22A, ADAM10, RHOBTB3, CREB3L2, TBL1XR1, ABHD2, DHRS3, PDK3, BHLHE40, BNIP3L, HBS1L, PLOD2, NCOA3, ARHGAP26, PPP1CB, FHIP1A, NCKAP5, CD46, MINDY2, LDHA, YEATS2, ZNF395, TBPL1, CLMN,
ESYT2, RNF145, TPCN1, EHF, PACSIN2, NEDD9, UBAC2, AP3B1, BCLAF1, KANSL1, MAN1A1, LRBA, PDE8A, B2M, RUNX1, CSNK1A1, OGA, PADI1, ZFP36L1, ARHGEF12, GSK3B, ASPH, KMT2C, SKAP2, ARGLU1

Decreased expression (100):
- RNF213 (ring finger protein 213)
- EPSTI1 (epithelial stromal interaction 1)
- STAT1 (signal transducer and activator of transcription 1)
- RIGI (RNA sensor RIG-I)
- LYZ (lysozyme)
- PARP14 (poly(ADP-ribose) polymerase family member 14)
- MX1 (MX dynamin like GTPase 1)
- FTH1 (ferritin heavy chain 1)
- SQSTM1 (sequestosome 1)
- ANXA2 (annexin A2)
- LMO7 (LIM domain 7)
- SP100 (SP100 nuclear body protein)
- GCLC (glutamate-cysteine ligase catalytic subunit)
- MX2 (MX dynamin like GTPase 2)
- IFIT3 (interferon induced protein with tetratricopeptide repeats 3)
- TPT1 (tumor protein, translationally-controlled 1)
- EGR1 (early growth response 1)
- IFIT2 (interferon induced protein with tetratricopeptide repeats 2)
- STS (steroid sulfatase)
- SYNE2 (spectrin repeat containing nuclear envelope protein 2)
- HLA-E (major histocompatibility complex, class I, E)
- XAF1 (XIAP associated factor 1)
- VCL (vinculin)
- HLA-C (major histocompatibility complex, class I, C)
- EZR (ezrin)
- EPHB2 (EPH receptor B2)
- TJP1 (tight junction protein 1)
- PTMA (prothymosin alpha)
- GMDS (GDP-mannose 4,6-dehydratase)
- DDX60L (DExD/H-box 60 like)
- LOC102724023 (glutamine amidotransferase class 1 domain containing 3B)
- CHST11 (carbohydrate sulfotransferase 11)
- NCOA7 (nuclear receptor coactivator 7)
- PERP (p53 apoptosis effector related to PMP22)
- ALCAM (activated leukocyte cell adhesion molecule)
- EIF2AK2 (eukaryotic translation initiation factor 2 alpha kinase 2)
- HSP90AA1 (heat shock protein 90 alpha family class A member 1)
- PHF3 (PHD finger protein 3)
- RRBP1 (ribosome binding protein 1)
- RSAD2 (radical S-adenosyl methionine domain containing 2)
- IFIH1 (interferon induced with helicase C domain 1)
- PLA2G2A (phospholipase A2 group IIA)
- RAB7A (RAB7A, member RAS oncogene family)
- C6orf132 (chromosome 6 open reading frame 132)
- OAS2 (2'-5'-oligoadenylate synthetase 2)
- STAT3 (signal transducer and activator of transcription 3)
- ACTG1 (actin gamma 1)
- MAML2 (mastermind like transcriptional coactivator 2)
- ARIH1 (ariadne RBR E3 ubiquitin protein ligase 1)
- NPSR1 (neuropeptide S receptor 1)
- TNFSF10 (TNF superfamily member 10)
- SPTBN1 (spectrin beta, non-erythrocytic 1)
- IFI6 (interferon alpha inducible protein 6)
- TSHZ2 (teashirt zinc finger homeobox 2)
- PLSCR1 (phospholipid scramblase 1)
- IGFBP3 (insulin like growth factor binding protein 3)
- JUN (Jun proto-oncogene, AP-1 transcription factor subunit)
- MCL1 (MCL1 apoptosis regulator, BCL2 family member)
- FOS (Fos proto-oncogene, AP-1 transcription factor subunit)
- YWHAZ (tyrosine 3-monooxygenase/tryptophan 5-monooxygenase activation protein zeta)
- PMP22 (peripheral myelin protein 22)
- SAMD9 (sterile alpha motif domain containing 9)
- ERN1 (endoplasmic reticulum to nucleus signaling 1)
- TMC5 (transmembrane channel like 5)
- PNPT1 (polyribonucleotide nucleotidyltransferase 1)
- MUC13 (mucin 13, cell surface associated)
- RABGAP1L (RAB GTPase activating protein 1 like)
- PDIA4 (protein disulfide isomerase family A member 4)
- ELOF1 (elongation factor 1)
- SCD (stearoyl-CoA desaturase)
- LAP3 (leucine aminopeptidase 3)
- IRF1 (interferon regulatory factor 1)
- ZNFX1 (zinc finger NFX1-type containing 1)
- IRS2 (insulin receptor substrate 2)
- TFRC (transferrin receptor)
- HLA-A (major histocompatibility complex, class I, A)
- SPATA13 (spermatogenesis associated 13)
- SDC4 (syndecan 4)
- DDX60 (DExD/H-box helicase 60)
- MYO1E (myosin IE)
- OASL (2'-5'-oligoadenylate synthetase like)
- IFIT1 (interferon induced protein with tetratricopeptide repeats 1)
- OAS1 (2'-5'-oligoadenylate synthetase 1)
- CYP3A5 (cytochrome P450 family 3 subfamily A member 5)
- ZC3HAV1 (zinc finger CCCH-type containing, antiviral 1)
- OAS3 (2'-5'-oligoadenylate synthetase 3)
- STAT2 (signal transducer and activator of transcription 2)
- ERBIN (erbb2 interacting protein)
- CTNNA1 (catenin alpha 1)
- INTS6 (integrator complex subunit 6)
- BLZF1 (basic leucine zipper nuclear factor 1)
- VPS37B (VPS37B subunit of ESCRT-I)
- SOD2 (superoxide dismutase 2)
- GPX2 (glutathione peroxidase 2)
- PLSCR2 (phospholipid scramblase 2)
- ABCA1 (ATP binding cassette subfamily A member 1)
- ATF4 (activating transcription factor 4)
- MACC1 (MET transcriptional regulator MACC1)
- CCND3 (cyclin D3)
- HLA-B (major histocompatibility complex, class I, B)

Gene set: Ornidazole_COLO 205
Ornidazole perturbation in COLO 205 cell line (Tahoe Therapeutics)
